Set: Seq Jag1Ndr Ndr Jag1 GSE104875 1
Species: Mus musculus
Database: Enrichr library RNAseq Automatic GEO Signatures Mouse
Study: GSE104875
Set type: genes differentially expressed between conditions of a GEO RNA-seq study

Up-regulated or higher (250):
2010003K11Rik, A4galt, Aacs, Abca7, Abcb4, Abcc12, Ablim3, Acod1, Acot1, Acsl4, Ak7, Akr1c19, Aldh1a3, Aldh3b1, Aldoa, Aldoc, Alox5ap, Alpl, Anxa2, Asprv1, Atf3, Baat, Bex1, Bpifb4, Btg2,
C5ar1, Cacna1b, Capg, Ccdc120, Ccl2, Ccn5, Ccr1, Cd14, Cd9, Cdc25a, Cdhr2, Cebpd, Cfap69, Chi3l1, Cidea, Clca3a1, Cldn2, Cldn7, Clec4d, Clec4e, Clu, Csf2rb, Csf2rb2, Csf3r, Csta2,
Csta3, Cxadr, Cxcl1, Cxcr2, Cyp51, Dab1, Dapp1, Ddr1, Dhcr7, Cit, Dhrs9, Disp2, Duox2, Duoxa2, Dusp8, Egfr, Lbp, Elf3, Elovl6, Elovl7, Emb, Emilin2, Epb41l1, Ephx1, Eps8l2,
Evpl, F2rl1, Fam110d, Fbxo6, Fdps, Flrt3, Fos, Frzb, Fxyd5, Fyb2, Galns, Gfpt2, Glipr2, Gm4353, Gm5909, Gm7984, Golm1, Gpnmb, Gpt2, Gpx3, Gsdmd, Guca2b, Hdc, Hhipl2, Hmgcr,
Hmox1, Hsd17b7, Hspa1b, Idi1, Ier3, Ifi27l2b, Ifitm1, Ifitm6, Igfbp1, Igsf23, Il18bp, Il1r2, Il1rn, Insig1, Isyna1, Itga3, Jun, Junb, Kctd17, Krt18, Krt8, Lamb2, Lcn2, Lgals3, Lilrb4a,
Lilrb4b, Lmo2, Lrg1, Lrrc20, Lrrc39, Lss, Lyz2, Mafk, Map4k4, Marveld2, Mcemp1, Mefv, Mgst3, Mmp15, Mogat2, Mrgpra2b, Ms4a4a, Msmo1, Mtmr11, Mustn1, Mvd, Mvk, Mvp, Myl12a, Myo7b,
Neu3, Nfkbia, Nfkbiz, Nos2, Nr4a1, Nrg1, Nsdhl, Orm2, Osbpl3, Palmd, Pck2, Pcna-ps2, Pcsk9, Peg10, Pfkfb4, Pfkp, Pgd, Phospho1, Pi16, Pitpnm1, Pla2g7, Plaur, Plin3, Plk3, Plscr1,
Pmvk, Ppl, Ppp1r15a, Prmt2ip, Prr15l, Rab3d, Rapgef4, Rasd1, Rdh11, Retnlg, Rims4, Zfp36, Rnf39, Rps6kl1, S100a11, S100a6, S100a8, S100a9, Saa1, Saa2, Saa3, Scd2, Scube1, Sel1l3, Selp,
Septin5, Serpina3f, Serpina3i, Serpine1, Shc2, Sirpb1a, Slc12a4, Slc15a3, Slc20a1, Slc22a4, Slc41a2, Slc51b, Slc6a8, Slc6a9, Slfn1, Slpi, Smpd3, Acat2, Socs3, Sod3, Specc1, Spire2, Sprr1a, Sqle, Sstr2,
Stfa2, Stfa2l1, Syne4, Synpo, Syt12, Tagln2, Timp1, Tkt, Tlr2, Tmco6, Tmem98, Tnfaip3, Tnfrsf12a, Tnip1, Tpd52, Trem1, Trem2, Tuba8, Tubb3, Uap1l1, Ugdh, Vwf, Wfdc21, Ypel4, Zyx

Down-regulated or lower (250):
2010315B03Rik, 4933407L21Rik, 9030619P08Rik, A1bg, A630076J17Rik, Abcc6, Abcg5, Abcg8, Abhd2, Abi3bp, Acad10, Acat1, Acnat2, Acsl1, Acy3, Adh4, Adi1, Adtrp, Afm, Afmid, Agmat, Agxt2, Ahcy, Akr1c14, Akr1c20,
Akr1c6, Akr1d1, Aldh4a1, Amt, Amy2a1, Amy2a2, Amy2a3, Amy2a4, Amy2b, Aqp4, Aqp8, Arhgef9, Ascl1, Asic5, Aspa, Astn2, Atp13a5, Atrn, Atxn1, B3galt1, Bbox1, BC025446, Bcar3, Bik, Bnip5,
Bphl, C77370, C8g, Ca3, Ca5a, CAAA01180111.1, Ccm2l, Cdcp1, Cdk5rap1, Cdkn1c, Celsr1, Ces1e, Ces2a, Ces2g, Ces3a, Chic1, Clcn7, Cnot8, Col6a6, Cpne1, Crybb3, Ctnnbl1, Cutal, Cxcl12, Cyb561a3,
Cyp1a2, Cyp26b1, Cyp2b10, Cyp2b13, Cyp2b9, Cyp2c69, Cyp2e1, Cyp2g1, Cyp2j5, Cyp2j9, D630003M21Rik, D630039A03Rik, Dcaf12l1, Dct, Ddo, Dgat2, Dnai3, Dpy19l3, Elovl5, Elp4, Hlf, Esr1, Fahd1, Fam25a, Fam89a,
Fbxo3, Fgf1, Fkbp5, Fmo1, Fmo2, Fndc10, Fzd8, Ghr, Glul, Gm11868, Gm17205, Gm826, Gna14, Gria2, Grid1, Grin3b, Hadh, Hagh, Hao2, Hdac11, Heyl, Homer2, Hsd11b1, Hsd3b2, Hsd3b3,
Igf1, Igfals, Il1rap, Inhbc, Insc, Itga6, Itm2a, Kcnq3, Keg1, Kyat1, Lect2, Lin7c, Lonp2, Lrp3, Lsamp, Magix, Maob, Mapt, Mas1, Mgll, Mgmt, Mims2, Mmd2, Mme, Morc4,
Mrpl27-ps, Mug1, Mup3, Myl4, N4bp2l1, Nat8f7, Ncald, Nfyb, Nhlrc1, Nim1k, Nptx1, Nrep, Nt5e, Ntrk2, Or5m9, Orc5, Ormdl3, P2rx3, Pcdh19, Pgm5, Phyhd1, Pi15, Piezo2, Pls3, Pnliprp1,
Podn, Pon1, Pou2af2, Ppm1k, Ppp1r3c, Prlr, Prok1, Ptgr3, Pth2r, Ptprt, Pygo1, Rabggta, Raet1d, Raet1e, Rarb, Rarres1, Rorc, Rp1, Rpap3-ps2, Saa4, Sack1f, Sbspon, Scn4b, Sdr42e1, Sepsecs,
Serpina5, Serpina6, Serpina9, Shmt1, Slc17a2, Slc17a3, Slc1a2, Slc22a27, Slc22a29, Slc22a7, Slc25a21, Slc2a13, Slc30a4, Slc46a3, Slc60a2a, Slco1a4, Snhg11, Sntg2, Spry4, Srebf1, Sult1b1, Sult2a1, Sult2a2, Sult2a3, Sult2a4,
Sult2a5, Sult2a6, Sult2a8, Taf7, Tafa5, Tcf24, Tecta, Tmem14a, Tmem150a, Tmem86b, Tpst1, Tsc22d1, Tstd1, Ugt2a3, Ugt2b1, Ugt2b36, Ugt2b5, Ugt3a2, Uqcc1, Vipr1, Vwa8, Wfdc2, Wnt2, Xylt2, Zbed4-ps1
